# CSNK2A2 knockdown 96h A375

Organism: Homo sapiens
Source: Enrichr library L1000 Kinase and GPCR Perturbations
Set type: genes differentially expressed after knockdown, knockout, mutation or overexpression of the named gene
Resource: https://clue.io/

Up-regulated or higher (300):
AANAT, ABCB8, ABCC8, ABCD1, ADCK2, ADCYAP1R1, ADTRP, AFF2, AGL, ALAS1, ALX3, ANGPT4, ANKMY1, ANKZF1, AP3B1, AQR, ASCL3, ATP1B4, ATPAF2, ATXN7L1, AVPR1B, B3GALT5, B3GNT4, BBS9, BCAT2,
BIN3-IT1, BMP8A, BTN2A3P, BTRC, C10orf95, C3orf36, CAMK2G, CBFA2T2, CCDC40, CCT8L2, CDH20, CEP41, CFAP69, CHEK2, CHRNA4, CHRNB4, CIB2, CLDN11, CNGB1, CNTLN, CNTNAP2, CNTNAP3B, COX10, CPLANE2, CRACDL,
CREB3L1, CROCCP3, CYP2F1, CYP2W1, DBF4B, DCAF13, DCAF8, DELEC1, DENND2D, DEPDC5, DGCR6L, DGKE, DGKQ, DHX34, DMPK, DNAAF8, DNAI2, DNAJA4, DNAJC11, DOC2A, DOCK3, DRICH1, DSCR4, DUS2, E2F1,
EEF1G, EFNA2, EFR3B, ELAC1, ENOX2, EPCAM, EPM2A, ERC1, ETFDH, ETV3, FAM174B, FAM215A, FER1L4, FGF16, FGF23, FGF8, FOXB1, FOXN3-AS2, G6PC2, GABRQ, GATA2, GFOD3P, GFRA4, GIT2, GLI2,
GLP1R, GOLGA2P5, GON4L, GPLD1, GPR135, GPR25, GPR32, GRIK1, GRIK5, GRIN1, GSTA3, GSTCD, HCG4B, HCN2, HCRT, HDGFL3, HGC6.3, HPS1, HSD17B10, HTR1A, HTR5A, HYDIN, ICMT, IKBKE, INSRR,
IRS4, IVD, KANK1, KANK3, KIF5A, KIR3DL1, KLF8, KLHL18, KLHL22, KRT12, KRT33B, KRT84, KRTAP2-4, KSR1, LHX5, LMO1, LOC100506571, LOC646934, LRP2BP, LUZP4, LZTR1, MAG, MAL, MAP3K13, MAPK4,
MAU2, MBL1P, MC2R, MC3R, MED25, MED27, MIP, MKRN7P, MLN, MOCS1, MOS, MPP2, MRTFA, MSH4, MTHFD2, MTOR, MYO7B, NCLN, NECTIN1, NENF, NEU3, NEUROG3, NFATC4, NKX2-5, NMUR1,
NPBWR2, NPFFR1, NPHP4, NPVF, NR2E3, NTN3, OGFOD2, OTOF, P2RX2, PAX4, PCDHB1, PCSK6, PDX1, PHKA2, PITPNM3, PLA2G2F, POFUT2, PPIA, PPP5C, PRAMEF10, PRDM10, PRKRIP1, PRLH, PRPF31, PSPN,
PTPRS, RAB40AL, RALGPS1, RAP1GAP, RASGRF1, RBBP9, RCE1, REPS1, RER1, RERE, RFX3, RGS11, RHO, RIC3, RNF17, RPL12, RPL18, RPL30, RPL9, RPLP0, RPS10, RPS19, RPS2, RXRB, S100A5,
S1PR5, SCAND2P, SGCD, SIX6, SLC25A14, SLC26A1, SLC2A4, SLC35A2, SLC5A2, SLC8A1, SMG5, SMO, SNAPC3, SNCG, SNTG2, SNX13, SPAG11A, SPAG8, SREK1, SSX5, ST7L, STIMATE, STRN, SYK, SYT5,
TAF6, TAS2R4, TBR1, TBX1, TBX19, TCL6, TCOF1, TECTA, TEDC2, THAP3, TIAM2, TOP3B, TP63, TPT1, TRAIP, TRHR, TRIM3, TRIP11, TRMU, TSPY1, TTC21B, TTC22, TUBG2, TUBGCP4, TULP1,
UBC, UBE2L3, UCP1, UNC5C, URB1, USP2, UTY, VENTX, VPS45, VPS53, WDR25, WIF1, WNT6, XIAP, XPO4, YWHAH-AS1, ZBTB7C, ZKSCAN5, ZNF174, ZNF224, ZNF3, ZNF614, ZNF695, ZNF75D, ZNF76

Down-regulated or lower (300):
ACTL7B ACTR1B ADAM18 ADAM20 ADAMTS8 AIP AKAP4 ALG12 ANAPC13 APBA1 ARFRP1 ARHGAP4 ARHGEF15 ARRB1 ATF1 ATF2 ATF7 B3GALT1 B4GALT2 BAHD1 BAZ2A BCL2 BORCS6 BTN1A1 BUB1
CADM3 CALCOCO1 CALCR CATSPERG CBL CCDC85B CCL16 CCR6 CDC14A CDC25B CDK13 CDK5R2 CDKAL1 CDKL5 CENPO CEP97 CHAT CHMP4A CIZ1 CLCF1 CNPY2 CNTN5 COA7 COG4 COL13A1
COL19A1 COL4A1 CORO7 CPN2 CSNK2A2 CST8 CT62 CTDNEP1 CXCL2 CYBRD1 CYLC1 CYLC2 CYP2A7P1 DCAF15 DIAPH2-AS1 DIS3 DKFZP434A062 DLX6 DMC1 DPM1 DUSP4 DYRK1A EBAG9 ELOA2 EPS15
ERG ERO1A FBXO24 FHOD1 FLJ20712 FLT3LG FNTA FSTL4 FZR1 GABARAPL2 GABRD GABRG3 GALR1 GCC2 GGA3 GJA8 GLB1L GNAI3 GNL3L GP6 GSG1 GTPBP10 GUCY1B2 H1-6 H2AP
H2BC14 H3-4 H4C6 HCG26 HDAC6 HEYL HNRNPA3P1 HOXC13 HSPA8 HTR7P1 IBA57 IFNA6 IFNA7 IFNW1 IFT38 IGH IL12RB1 IL17A IL1RAPL1 IL27RA INKA2 INO80B ITGB3 KCNC4 KCNJ4
KDM4D KIR2DS2 KIR3DX1 KLF15 KMT2A KRT38 LDHAL6B LILRP2 LINC00472 LINC00474 LOC100272228 LOC57399 LPAR4 LRP10 LRPAP1 LY6G6E MAGOH2P MAN1A2 MAP1LC3C MAP3K11 MCPH1 MED4 MIF MINK1 MLL4
MMP20 MRPS16 MRPS18C MTRF1L MUSK NAA80 NABP1 NACA2 NDUFAF5 NECAB2 NECAB3 NFYC NHLH2 NHLRC2 NIPSNAP1 NOS3 NOVA2 NPHP1 NR0B2 NRF1 NRP1 NRXN3 NT5M NUDT21 NUMB
NUP54 OCLM OPRL1 OPRM1 OR1F2P OR2B2 OR2B6 OR7A17 P2RX3 P2RY10 PAOX PAPPA PBX2 PCDH11X PCDHA5 PCDHB12 PCDHGC3 PFN1 PHF1 PHF24 PIGC PKD2L2 PLCB1 PLP2 PMAIP1
POLDIP3 POU3F1 POU6F1 PPIAL4A PREX2 PRKACG PRKCA PRKN PRMT2IP PRODH2 PRR34 PSMD4 PSORS1C1 PTPN12 RAB14 RAB35 RAMP3 RARA RASSF8 RGS14 RGS17 RGS9 RGSL1 RHEB RIN3
RNF170 RNF208 RNF32 RPL23A RPS27 RPS3A RTF2 S100A13 S1PR4 SAA3P SCIN SCN7A SEPTIN11 SIK2 SIRPB1 SLC19A4P SLC25A46 SLC2A8 SLC35A3 SLC4A10 SLC66A3 SLC6A5 SLC9D1 SLITRK2 SOS2
SPCS3 SPIN2A STX1A SUMO1 SUPT6H SUV39H2 SYCP1 TAAR3P TAB2 TBX5 TBX6 TEDAR TFE3 TGFB1 TGOLN2 THAP1 THNSL1 THRA TIMM9 TMCO1 TMEM222 TMPRSS15 TNFRSF21 TNPO2 TRAV8-3
TRGV5 TRPC7 TTC33 UAP1L1 VAPB VAX2 VPS4A XYLB YME1L1 YY1 ZC3H7B ZCCHC4 ZDHHC14 ZFR2 ZMYND11 ZNF197 ZNF208 ZNF221 ZNF250 ZNF410 ZNF613 ZNF639 ZNF783 ZNF79 ZSCAN12
